# CB-13-ZM26_1uM

Organism: Homo sapiens
Source: Harmonizome dataset NIBR DRUG-seq U2OS MoA Box Gene Expression Profiles
Set type: drug perturbation
Association: gene-drug perturbation associations by differential expression of gene following drug perturbation
Measurement: gene expression by RNA-seq

Dose=1uM, Arotinoid acid, Retinoid RAR Agonists targeting RARA (Novartis, 5289501)

Increased expression (97):
- IGFBP6 (insulin like growth factor binding protein 6)
- KRT81 (keratin 81)
- KRT18 (keratin 18)
- EIF4EBP1 (eukaryotic translation initiation factor 4E binding protein 1)
- ELF3 (E74 like ETS transcription factor 3)
- RNF187 (ring finger protein 187)
- TIMP1 (TIMP metallopeptidase inhibitor 1)
- FAU (FAU ubiquitin like and ribosomal protein S30 fusion)
- UPP1 (uridine phosphorylase 1)
- HMGA1 (high mobility group AT-hook 1)
- RPS9 (ribosomal protein S9)
- SNX8 (sorting nexin 8)
- RPL8 (ribosomal protein L8)
- GSTP1 (glutathione S-transferase pi 1)
- POLR2L (RNA polymerase II, I and III subunit L)
- DHRS3 (dehydrogenase/reductase 3)
- EFHD2 (EF-hand domain family member D2)
- MUC2 (mucin 2, oligomeric mucus/gel-forming)
- RACK1 (receptor for activated C kinase 1)
- DDTL (D-dopachrome tautomerase like)
- NPC2 (NPC intracellular cholesterol transporter 2)
- RPS5 (ribosomal protein S5)
- APOBEC3B (apolipoprotein B mRNA editing enzyme catalytic subunit 3B)
- MFSD2B (MFSD2 lysolipid transporter B, sphingolipid)
- NDUFA11 (NADH:ubiquinone oxidoreductase subunit A11)
- LSM7 (LSM7 homolog, U6 small nuclear RNA and mRNA degradation associated)
- RNF181 (ring finger protein 181)
- MYL2 (myosin light chain 2)
- MDK (midkine)
- ECI1 (enoyl-CoA delta isomerase 1)
- NDUFB11 (NADH:ubiquinone oxidoreductase subunit B11)
- GAPDH (glyceraldehyde-3-phosphate dehydrogenase)
- RPL28 (ribosomal protein L28)
- GPX4 (glutathione peroxidase 4)
- FAM89B (family with sequence similarity 89 member B)
- UBC (ubiquitin C)
- CDC20 (cell division cycle 20)
- CST5 (cystatin D)
- MBD3L5 (methyl-CpG binding domain protein 3 like 5)
- NPPB (natriuretic peptide B)
- RPL19 (ribosomal protein L19)
- MZT2A (mitotic spindle organizing protein 2A)
- GUK1 (guanylate kinase 1)
- RPL18A (ribosomal protein L18a)
- COX5B (cytochrome c oxidase subunit 5B)
- MZT2B (mitotic spindle organizing protein 2B)
- RPS15 (ribosomal protein S15)
- RPL15 (ribosomal protein L15)
- SIGIRR (single Ig and TIR domain containing)
- MAPK12 (mitogen-activated protein kinase 12)
- KRT8 (keratin 8)
- UQCC3 (ubiquinol-cytochrome c reductase complex assembly factor 3)
- EIF3G (eukaryotic translation initiation factor 3 subunit G)
- UBA52 (ubiquitin A-52 residue ribosomal protein fusion product 1)
- CIB1 (calcium and integrin binding 1)
- C19orf33 (chromosome 19 open reading frame 33)
- CCL26 (C-C motif chemokine ligand 26)
- PSMB7 (proteasome 20S subunit beta 7)
- RPS11 (ribosomal protein S11)
- SSR4 (signal sequence receptor subunit 4)
- RUVBL2 (RuvB like AAA ATPase 2)
- COX4I1 (cytochrome c oxidase subunit 4I1)
- NDUFB7 (NADH:ubiquinone oxidoreductase subunit B7)
- ZNRD2 (zinc ribbon domain containing 2)
- RPL18 (ribosomal protein L18)
- BLVRB (biliverdin reductase B)
- NTHL1 (nth like DNA glycosylase 1)
- TIMM10 (translocase of inner mitochondrial membrane 10)
- DMAC1 (distal membrane arm assembly component 1)
- S100A9 (S100 calcium binding protein A9)
- SCAND1 (SCAN domain containing 1)
- TINAGL1 (tubulointerstitial nephritis antigen like 1)
- NDUFB9 (NADH:ubiquinone oxidoreductase subunit B9)
- PDLIM4 (PDZ and LIM domain 4)
- TUBA1B (tubulin alpha 1b)
- RPL13A (ribosomal protein L13a)
- RPLP2 (ribosomal protein lateral stalk subunit P2)
- PSMB3 (proteasome 20S subunit beta 3)
- MRPL13 (mitochondrial ribosomal protein L13)
- PSMC3 (proteasome 26S subunit, ATPase 3)
- NME1 (NME/NM23 nucleoside diphosphate kinase 1)
- RPL23 (ribosomal protein L23)
- GPX1 (glutathione peroxidase 1)
- DCTPP1 (dCTP pyrophosphatase 1)
- APRT (adenine phosphoribosyltransferase)
- RPL35 (ribosomal protein L35)
- PRDX5 (peroxiredoxin 5)
- RNASEH2C (ribonuclease H2 subunit C)
- GADD45GIP1 (GADD45G interacting protein 1)
- KRT80 (keratin 80)
- KCNJ3 (potassium inwardly rectifying channel subfamily J member 3)
- CLDN6 (claudin 6)
- PAFAH1B3 (platelet activating factor acetylhydrolase 1b catalytic subunit 3)
- RPL3 (ribosomal protein L3)
- PSMB1 (proteasome 20S subunit beta 1)
- TMEM160 (transmembrane protein 160)
- TRMT61A (tRNA methyltransferase 61A)

Decreased expression (34):
SERPINH1, CLPTM1L, CAV1, CITED2, HEXIM1, ID1, AMIGO2, DUSP14, LIMS1, DKK3, EPB41L3, TMSB4X, WRNIP1, CTNNBIP1, HNRNPA2B1, REXO2, CNDP2, ATP6V0C, RXYLT1, ADD1, MSMO1, VCP, MMP19, CORO1C, RMDN3,
CCDC6, RBM7, HAPLN1, QSOX2, CBX1, KCNK1, TXNDC5, CYB561D2, TRIB2

Link: https://pubchem.ncbi.nlm.nih.gov/compound/5289501
